# Cooperative Nras Transformation Mek GSE96758 3

Organism: Mus musculus
Source: Enrichr library RNAseq Automatic GEO Signatures Mouse
Set type: genes differentially expressed between conditions of a GEO RNA-seq study

Up-regulated or higher (250):
A530064D06RIK, A730015C16Rik, AC109138.1, Acvrl1, Adam19, Adap2, Adgrg5, Ahnak, AI607873, Aif1, AIM1, Alpk1, Amd2, Amz1, Anpep, Anxa2, Arhgap22, Arhgef2, Arl4c, Arrb2, Arsi, Atf3, Batf3, Bin1, Btg2,
Btla, Cadm1, Carns1, Cbfa2t3, Ccr2, Cd209a, Cd22, Cd226, Cd300lg, Cd52, Cd74, Cd8a, Cdkn1b, Cfh, Ciita, Ckb, Cldn1, Clec4a2, Clec4b1, Clec4e, Clec9a, Col23a1, Csnk1e, Csprs, Cst3,
Ctsh, Cttnbp2nl, Cuedc1, Cxcl16, Cxcl2, Cxcl9, Cxcr3, Cyp27a1, Cyp2s1, Cysltr1, Dapk1, Depp1, Dpep2, Dse, Dusp2, Dynlt1b, E030037K01Rik, Egr1, Fam149a, Fbrs, Ffar4, Fkbp1b, Fn1, Fndc7, Fos,
Fosb, Fzd1, Gata2, Gbp2b, Gcsam, Gdpd5, Gem, Gigyf1, Gm10382, Gm15703, Gm3375, Gm5900, Gm7785, Gm7809, Gpr141, Gpr141b, Gpr183, Gpr34, Gpr35, Gpr68, Gprc5c, Gramd2a, Grb14, Grk3, Gstcd,
Gucy2c, H1f2, H2-Aa, H2-Ab1, H2-DMb1, H2-DMb2, H2-Eb1, H2-K2, H2ac15, H2ac19, H2ac5-ps, H2ac8, H2bc8, H3c14, H3c4, H3c6, H3c7, Havcr2, Hck, Hes1, Htr7, Id2, Ier2, Iffo1, Ifi205,
Ifi209, Ifi211, Ifi30, Ifi44l, Il10ra, Il6, Irf5, Irf8, Itga1, Itga2b, Itga8, Itgax, Itgb7, Jaml, Jun, Junb, Kif21b, Klf4, Klf6, Klrd1, Klrk1, Lag3, Lgals3, Lilra6, Lpcat2,
Sap25, Lrrc25, Lrrc3, Lrrk2, Ly6a2, Ly6c2, Ly86, Lyz1, Marchf1, Marcks, Mcf2, Mmp2, Mpeg1, Ms4a6c, Psap, Mycl, Naaa, Naga, Nckipsd, Nfkbiz, Nlrp1c-ps, Nr4a2, Nrp1, Olfm1, Opn3,
Or10x4, Otulinl, P2ry6, Phf11a, Phf11d, Phlda1, Pianp, Pid1, Pirb, Pkib, Plbd1, Pld4, Plec, Plekho1, Plxdc1, Podnl1, Ppfia4, Ppp1r14a, Ppp1r15a, Prss30, Ptpro, Rab39a, Rab7b, Rasgrp4, Rbpj-ps3,
Rgs1, Rgs10, Rgs2, Rhob, Rnase6, Rnd3, Zfp36, Robo3, Rpl34-ps1, Rtn1, Rtn4rl1, S100a4, S100a6, Septin3, Siglecf, Slamf7, Slamf8, Slc31a2, Slc46a3, Slc7a8, Slc9c1, Smad7, Snx22, Sowahc, Sp140l2,
Spry1, St8sia6, Stard9, Stbd1, Strip2, Synpo, Tasl2, Tjp1, Tlr11, Tlr12, Tlr13, Tlr3, Tmsb4x, Treml4, Trim36, Tulp2, Tyrobp, Ubash3b, Ust, Vim, Xcr1, Zbtb46, Zc3h6, Zfp366, Zfp710

Down-regulated or lower (250):
1700003E16Rik, Abce1, Abcg2, Abcg3, Abhd14a, Acot7, Acp3, Adarb2, Adsl, Alpl, Als2cl, Amd1, Anxa11, Apob, Asns, B9d1, Bace2, Bank1, Bcam, Bcat1, Bdh1, Bdh2, Bex4, Bhlhe40, Bmal1,
Bop1, Bzw2, C1rl, Ca12, Cbs, Ccdc7b, Cct3, Cct5, Cct7, Cct8, Cd3e, Cd59b, Chad, Chga, Chlsn, Chst1, Cish, Clip3, Clu, Cmah, Coa7, Col16a1, Col1a2, Coxfa4l3, Cpxm1,
Creb5, Cxcr5, Cyp26b1, D630039A03Rik, D930048N14Rik, Ddx4, Def8, Dkc1, Dok7, Dpy19l2, Dsc2, Dsg2, Efna1, Lbp, Eif1a, Elovl2, Emb, Emcn, Enpp6, Entpd5, Epha7, Eprs1, Evc2, F5, Fam169b,
Farsb, Fcna, Fkbp10, Flrt3, Fyb2, Gabra4, Gart, Gbp11, Gbp6, Gbp8, Gemin4, Gimap3, Gja1, Gjb3, Gkn3, Gm10233, GM10800, GM10801, Gm43302, Gm44638, Gm5134, Gm7019, Gm9493, Gpr31b, Gpx8,
Grb10, Grtp1, Grwd1, Hacd4, Hid1, Hk3, Hmox1, Hnf4a, Hrh1, Hspb8, Hspbp1, Hspd1, Idh3a, Ifit1, Igf2r, Ighj2, Ighm, Ighv1-61, Ighv1-80, Ighv11-2, Ighv3-5, Igkc, Igkj4, Igkv14-126, Igkv4-91,
Igkv9-120, Iglc1, Iglv1, Ipo11, Jam3, Klf10, Klhl13, Krt8, Krt87, Laptm4b, Ldha, Ldhb, Ldhd, Lmcd1, Lmo7, Lrrc9, Lurap1, Lyplal1, Mat2a, Mecom, Mfap2, Micu1, Mmp16, Mpl, Mrc2,
Mthfd1, Mtus2, Myh10, Myl10, Myo5c, Myog, N4bp3, Nat1, Ncam2, Ndn, Neo1, Nme2, Nolc1, Nopchap1, Noxa1, Nqo1, Nrg4, Nrk, Nucleolin, Nudcd1, Nutf2, Ocln, Padi4, Paqr5, Pdia6,
Pfkl, Phgdh, Plag1, Plcxd2, Plxdc2, Pnp2, Pou2af1, Ppp2r2b, Prdm16, Prdx6, Prmt5, Prmt7, Psmb5, Psmd2, Pygm, Rad23a, Rasl12, Rbbp7, Rftn2, Rorc, Rpl34, Rps4l, Rrp12, Ruvbl1, Ruvbl2,
Sdk1, Serpinh1, Sh3yl1, Shmt1, Shmt2, Slamf1, Slc13a2, Slc16a12, Slc17a8, Slc19a1, Slc24a5, Slc25a5, Slc29a1, Slc4a3, Smyd5, Snrpn, Socs2, Spcs2, Spcs3, Sqor, Sspn, St6galnac3, Tbl3, Tgfb3, Tgm2,
Thbs1, Tmem121b, Tmem37, Tmem47, Tmt1b, Tnfsf13, Tnni1, Tns2, Tpi1, Trgc1, Trgc2, Trgc4, Trpc6, Tspan6, Tspan8, Tsr1, Tst, Tubb4b, Uchl1, Vnn1, Wfdc18, Xrcc6, Zfp612, Zfp951, Znrf3

Study: GSE96758
